Organism: Mus musculus
Source: Enrichr library SysMyo Muscle Gene Sets
Set type: genes differentially expressed in disease samples or models against controls
Resource: http://sys-myo.rhcloud.com/

Down-regulated or lower (185):
2310030G06Rik, Abca1, Acvr2a, Adam10, Adgrl4, Agmo, Akr1b8, Akt3, Ankrd1, Anxa4, Anxa5, Apod, App, Arel1, Arhgdib, Arl6ip1, Asah1, Aspn, Atp1b3, Atp2a2, B2m, Bzw1, C1galt1, C630043F03Rik, Ca4,
Capns1, Ccl8, Ccni, Ccr2, Cd300lb, Cd38, Cd52, Cd53, Cdc27, Cdh11, Cldn1, Clec4a3, Clec7a, Cp, Cpsf6, Crnkl1, Cstb, Ctnnb1, Ctsl, Ctss, Cttnbp2nl, Cyb5r3, Dab2, Dcn, Dnttip2,
Eda2r, Eid1, Emb, Eps8, Ezr, Fam171a1, Fcer1g, Fcgr2b, Fcgr3, Fgf7, Fkbp7, Fst, Gabarap, Gas1, Gm4204, Gmfb, Gna13, Gng2, Gopc, Gucy1b1, Gulp1, H3f3b, Hif1a, Ids, Ier3,
Ifitm2, Ifitm3, Il13ra1, Il6st, Ipo5, Itm2b, Elk3, Kctd12, Kif2a, Klf5, Lamp2, Lancl2, Laptm4a, Ldlrad3, Lgals3, Lgals9, Lgmn, Limd2, Lin7c, Litaf, Lmo2, Lox, Ly86, Magoh, Man1a,
Man1c1, Mex3d, Mgl2, Mgp, Mmp14, Mpeg1, Mrc1, Msn, Myo5a, Nap1l1, Net1, Nox4, Nup58, Oga, Ogn, Olfml1, P4hb, Papss1, Papss2, Pdgfra, Pip4k2a, Pla2g15, Plek, Prrx1, Psmc6,
Psmd12, Psmd4, Psmd8, Ptprc, Pwp1, Rab8b, Rabac1, Ranbp9, Rap1b, Rbp1, Rbpj, Rnd3, Rnf38, S100a4, S100a6, Scn3b, Sel1l, Serinc1, Serp1, Serpina3n, Sfrp2, Sgpl1, Skap2, Slc25a24, Slc35a5,
Slc36a4, Slc71a2, Sln, Snx2, Spcs2, Stag1, Stat5a, Steap4, Tbc1d2b, Tbl1x, Tcp1, Tgfb1, Tgfbr1, Tgfbr3, Tm4sf1, Tmed7, Tmem100, Tmod3, Tnni1, Lcp1, Tpm3, Twf1, Tyrobp, Ubr3, Ufl1,
Ugcg, Usp8, Utp18, Wfdc17, Wipf1, Xpa, Xrn2, Yipf6, Zc3h12c, Zfp36l1

Set: MGS1218 Murine age8wk gastroc tenotomized d7 v casting immobilized d7 GSE25908
Study: GSE25908
